Organism: Rattus norvegicus
Source: Enrichr library DrugMatrix
Set type: genes differentially expressed in rat or human cells and tissues after a compound
Resource: https://ntp.niehs.nih.gov/drugmatrix/

Up-regulated or higher (257):
Abcc1, Abcc4, Abi1, Abra, Abtb2, Acsl1, Adamts1, Add3, Adipor2, Adora3, Adprhl1, Ahdc1, Ak3, Akap4, Anp32a, Aqp7, Asic3, Asxl1, Atp2b1, Atp5f1a, Atp6v1c1, Baat, Bach1, Baiap2, Banf1,
Bcr, Bmpr2, Brd2, Cacna2d1, Camk2g, Capn15, Casq2, Cavin1, Cblb, Ccdc86, Ccnd2, Ccnt2, Cd36, Cd47, Cdc42, Cdc50a, Cdh13, Cdk19, Chd7, Chst10, Cisd2, Clcn1, Clic2, Copz1, Cpd,
Cpne3, Creg1, Csde1, Ctsl, Cul5, Cxxc5, Cyp26b1, Cyp4b1, Cyp51, Dapk1, Dcn, Ddx24, Ddx6, Desi2, Dusp2, Dusp7, Ehd4, Eif3a, Eps8, Erg, Faap24, Fam162a, Fitm2, Fos, Foxa3,
Fth1, Fyttd1, Gadd45a, Galnt2, Gapvd1, Gbe1, Gda, Ghdc, Gldc, Glod5, Glul, Gnao1, Gpatch8, Gpr21, Hacd2, Hal, Hand1, Hectd1, Hip1, Hipk2, HIST1H4B, Hmga2, Homer2, Hrg, Hrk,
Hspb6, Hspb7, Il6st, Inhbe, Inpp4b, Ints13, Irf2bpl, Isg20l1, Ivns1abp, Jmjd1c, Kcna2, Kcnk3, Klf4, Klf6, Klf7, Klf9, Kmt2e, Kmt5a, Kmt5c, Lamp1, Lamp2, Ldb3, Lman1, Lmcd1, Lmo4,
Lmod2, Loxl2, Macrod1, Maf, Mag, Magt1, Map3k12, Mau2, Med1, Mef2a, Mgat3, Mmp2, Mpp1, Mrpl18, Mrpl43, Mrpl45, Mrps5, Msi2, Msl2, Mtdh, Mtmr9, Mxd4, Myadml2, Mylk3, Myo9b,
Nf1, Nfib, Nlgn2, Nptxr, Nt5e, Oxr1, Pabir1, Paics, Palm2akap2, Papss1, Pcmtd2, Pcp4l1, Pcyt1a, Pdk4, Pdlim5, Pdpk1, Pecr, Pgap6, Pkd2, Pld2, Plpp3, Pnrc1, Popdc2, Ppp1r18, Ppp1r3c,
Ppp2ca, Ppp3ca, Ppp4r3a, Prkaa2, Psmd4, Pth2r, Pts, Pum1, Pxmp4, Qki, Rab12, Rab8b, Rabl6, Rac1, Rai14, Rbm25l1, Rcor1, Retsat, Rgs4, Rgs5, Rhoa, Rims1, Rnf166, Rock2, Rpp14,
Rtn4, S100b, Sars1, Scn4a, Scn7a, Secisbp2l, Serpini2, Sert1, Sertad2, Sgcb, Slc25a4, Slc4a4, Slc6a18, Slc7a9, Snw1, Sox18, Srrm2, Stat3, Stt3b, Dst, Synj2, Tacr1, Tcf4, Thada, Timm8a1,
Tln2, Tnf, Tnrc6a, Tob2, Tor1aip1, Trappc5, Trim72, Trio, Trrap, Tsc22d2, Tsc22d4, Tsn, Ttc28, Ttn, Txlnb, Txnip, Ube2b, Ube2g1, Uqcrh, Usp2, Vamp2, Vps51, Wbp1l, Wbp2, Wdr37,
Ybx1, Yme1l1, Zbtb7a, Zcchc7, Zdhhc20, Zeb1, Zfp36l1

Down-regulated or lower (343):
Luc7l2, Kdelr2, Cops4, Obscn, Rps17, Rbm39, Rexo2, Cryab, Cpt1b, Mavs, Psmb7, Dhrs7c, Spink8, Sdcbp, Dennd2b, Cox5a, Mrps16, LOC100910973, Nap1l4, Tpm1, Acadm, Echdc2, Mrpl11, Anxa1, Ndufb8,
Cav1, Cox7b, Gpx3, Copb2, Pacc1, Urod, Fblim1, Lix1l, Idh3g, Anp32e, Mpc1, Vegfb, Alas2, Trim35, Fabp4, Pkp2, Tfrc, Bag3, Emc2, Miga2, Phb2, Rangrf, Cavin2, Tubb4b, Wdr83os,
Ppp1cb, Rpl32, Mcrip2, Tbca, Tnni3, Tmem256, Tmem65, Hprt1, Smpd1, Rpl29, Ldha, Flna, Myh11, Cstb, Agl, Tmem134, Arl6ip5, Oxa1l, Hhatl, Pdlim3, Plec, Kat2b, Ttc1, Psmb3, Rps3a,
Snrnp27, Ywhah, Marchf6, Rpl10a, Vps29, Gspt1, Nnt, Cd74, Hikeshi, Arl8b, Akr1a1, Mrps35, Sdhb, Sln, Slc25a3, Akt2, Slain2, Tle5, Arhgap21, Tpm2, Hspb8, Serf2, Uqcrc2, Habp4, Lamtor1,
Mcee, Ap1s2, Hsbp1, Actn2, Csrp3, Vim, Sorbs1, Kmt2b, LOC100125365, Ndufv2, Plin3, Hacd1, Eln, Rnase4, Rps8, Atp5pb, Mif, Cox8b, Clu, Rbis, Nek7, Scp2, Tubb5, Myh9, Htra3,
Akr1b1, Tnni3k, Rrad, Cycs, Cox10, S100a1, Ccl6, Acta1, Mrfap1, Nexn, Tuba1b, Dync1li2, Smim7, Atp5mc2, Gipc2, Pole4, Ankmy2, Mybpc3, Ppif, Cox6a2, Fundc1, Tmem41a, Sod1, Rnps1, Col6a3,
Dnpep, Lsm5, Tln1, Pdk1, Ezr, Phpt1, Lhfpl6, Hmgn3, Tagln2, Ppp1r14c, Vegfa, Atp5po, Pacsin2, Ndufaf8, Slc4a3, Pgk1, Rpl23, Psme1, Ndufb11, Ndufb5, Ankrd10, St3gal6, Hrc, Rarres2, Psmc4,
Sh3bgr, Vdac3, Igfbp5, Anapc5, Tcp1, Rtl8a, Mdh1, Prph, Rab11a, Coq3, Bri3, Ndufs7, Dsp, Sub1, Bzw2, Fhl1, Ndufa10l1, Inpp5a, Babam2, Selenof, Vdac2, Rpl12, Dram2, Kdelr1, LOC685548,
S100a4, Pitpnb, Msrb1, Mfap5, Selenop, Mfn2, Cs, Npc2, Tpt1, Raly, Hcfc1r1, Ldhal1, Pfdn5, Dynll1, Mmp15, Dctn5, Nek9, C20h6orf136, Ibsp, Nrep, Polr2f, Calm2, Gja1, Gstp1, Btbd1,
Fmc1, Sec31a, Copa, Atp5mf, Gnb1, Coq10a, Afg3l2, Nme2, Hspa8, Pccb, Bcap31, Rps19, Tsen34, Nr0b2, Pmp22, Wdr13, Ca14, Slc48a1, Rps11, Ntmt1, Tsen15, Coa5, Ap2m1, Trak1, Tppp3,
Rpl10, Timm10, Ndufb10, Apoo, Myadm, Anxa5, Rpl39, Hadh, Sparcl1, Pkdcc, Tspan12, Ltbp4, Mrps23, Rps20, Shank3, Tmem38a, Cops9, Acadl, Akt1, Mims1, Rps6, Popdc1, Rps15, Mrps9, Sypl1,
Arl2bp, Atp5f1c, Mrps14, Dennd5a, Chchd3, Arid2, Atp5f1d, Ppa1, Rhot1, Dusp3, Prdx2, Fhl2, G0s2, Sparc, Csrp1, Hspe1, Tmem126a, Hspa5, Grpel1, Mrpl17, Maf1, Pkig, Rack1, Ptp4a3, Bola3,
Kgd4, Gypc, Mrpl16, Agrn, Alas1, Rpl6, Myl3, Mrps33, Slc38a2, Immt, Hk1, Crat, Micos10, Acads, Ctbp1, Ptpn11, Tmem14c, Mrpl28, Txn1, Acaa2, Zfand6, Stard7, Slc12a7, Bsg, Pcbp1,
Mlip, Arap1, Mdh2, Pgam1, Ndufa5, Decr1, RGD1561181, Cox7a2l, Cops6, Atp1b1, Prdx1, Serbp1, C1qbp, Guk1, Tspan3, Snx3, Ldhb, Phldb1

Gene set: Ergocalciferol-15 mg/kg in CMC-Rat-Heart-3d
